Organism: Homo sapiens
Source: Enrichr library LINCS L1000 Chem Pert
Set type: genes differentially expressed after treatment with a drug or compound
Resource: https://clue.io/

Up-regulated or higher (133):
UBQLN2 JPT2 C1QB COPZ2 CFH HAVCR1 CARMIL1 SPAG7 C11orf71 COL1A1 ATP2B1 CORO1B FAM153A GZMA DGCR11 CNPPD1 CAPN10 DTNA GRM5 EED E2F4 DHRS12 CR2 CDK17 CEP85
ASAP2 AIMP2 HTR5A HCG4B REEP5 FAM234B RAC2 CALU KCNS3 COCH IVNS1ABP CDK12 CRNN FGF5 PHKG2 ARIH1 AASS SPEN APOE CD6 CLDN7 FAM149B1 BPESC1 EPPK1 NAXD
DPM2 NABP1 BAP1 DDX28 FBXW10B CACNG4 AKR1A1 AKIRIN2-AS1 BATF BAHCC1 CACYBP PRCP ADAMTS7 IL4R BAZ2A EP400 CPS1 XPNPEP2 FDFT1 CACNG5 PTPRF CCR9 ATP1A1 HOXA1 ACSBG1
MPIG6B AURKA LAP3 GPR107 NALF1 AMDHD2 ADCYAP1 SH3BP5 ANGPTL2 CPS1-IT1 HNF4G NOTCH1 HOMER2 DSG2 CCDC59 CHD8 AP2S1 HDAC6 DKK3 ATP6V1C1 ENPP1 CCR1 STUM CPN2 TMEM106C
XK UTP14A KIF2C ATP11A DDIT4 EIF4E APOO CA4 AK2 C1orf35 CYP3A7 C1QA CDC14B AKR1B1 PPIL2 ATP6V1E1 BNIP3 INHBE EPS8L1 NOS3 ALG12 CCND2 EDEM3 FOXF1 EDA
HDC POU3F2 ABI2 ARHGAP28 ASIC2 CTRL BCLAF1 DPYSL3

Down-regulated or lower (75):
- ABCB4 (ATP binding cassette subfamily B member 4)
- ADAMTS6 (ADAM metallopeptidase with thrombospondin type 1 motif 6)
- ADRB3 (adrenoceptor beta 3)
- AKR1C1 (aldo-keto reductase family 1 member C1)
- ALDH9A1 (aldehyde dehydrogenase 9 family member A1)
- ALDOA (aldolase, fructose-bisphosphate A)
- ANAPC13 (anaphase promoting complex subunit 13)
- ASB1 (ankyrin repeat and SOCS box containing 1)
- ATP5MG (ATP synthase membrane subunit g)
- ATP5PF (ATP synthase peripheral stalk subunit F6)
- B3GALT1 (beta-1,3-galactosyltransferase 1)
- C3 (complement C3)
- CASKIN2 (CASK interacting protein 2)
- CCL22 (C-C motif chemokine ligand 22)
- CCN1 (cellular communication network factor 1)
- CDC42 (cell division cycle 42)
- CENPC (centromere protein C)
- CLEC1B (C-type lectin domain family 1 member B)
- CLEC2B (C-type lectin domain family 2 member B)
- COASY (Coenzyme A synthase)
- CORO1A (coronin 1A)
- CRLF1 (cytokine receptor like factor 1)
- CRY2 (cryptochrome circadian regulator 2)
- CRYGC (crystallin gamma C)
- CTNNAL1 (catenin alpha like 1)
- CYP2E1 (cytochrome P450 family 2 subfamily E member 1)
- DAXX (death domain associated protein)
- DOCK6 (dedicator of cytokinesis 6)
- EGFR (epidermal growth factor receptor)
- ELAVL1 (ELAV like RNA binding protein 1)
- EML3 (EMAP like 3)
- FGF14 (fibroblast growth factor 14)
- FHL1 (four and a half LIM domains 1)
- FLJ13224 (uncharacterized LOC79857)
- FOXO4 (forkhead box O4)
- GFPT1 (glutamine--fructose-6-phosphate transaminase 1)
- GNPAT (glyceronephosphate O-acyltransferase)
- GPR25 (G protein-coupled receptor 25)
- GUF1 (GTP binding elongation factor GUF1)
- HEG1 (heart development protein with EGF like domains 1)
- HFE (homeostatic iron regulator)
- HMBS (hydroxymethylbilane synthase)
- HSPH1 (heat shock protein family H (Hsp110) member 1)
- ICAM3 (intercellular adhesion molecule 3)
- ID4 (inhibitor of DNA binding 4)
- IGHM (immunoglobulin heavy constant mu)
- IL6ST (interleukin 6 cytokine family signal transducer)
- ILF2 (interleukin enhancer binding factor 2)
- ITPK1 (inositol-tetrakisphosphate 1-kinase)
- KXD1 (KxDL motif containing 1)
- MAGI1 (membrane associated guanylate kinase, WW and PDZ domain containing 1)
- MELK (maternal embryonic leucine zipper kinase)
- NHLRC2 (NHL repeat containing 2)
- NR4A3 (nuclear receptor subfamily 4 group A member 3)
- NRAS (NRAS proto-oncogene, GTPase)
- NT5C (5', 3'-nucleotidase, cytosolic)
- PAK6 (p21 (RAC1) activated kinase 6)
- PGRMC1 (progesterone receptor membrane component 1)
- PLCB3 (phospholipase C beta 3)
- PMS2P3 (PMS1 homolog 2, mismatch repair system component pseudogene 3)
- PRDM14 (PR/SET domain 14)
- PRDX6 (peroxiredoxin 6)
- PREPL (prolyl endopeptidase like)
- RERGL (RERG like)
- RFC2 (replication factor C subunit 2)
- RFPL2 (ret finger protein like 2)
- SEC61A2 (SEC61 translocon subunit alpha 2)
- SKIC2 (SKI2 subunit of superkiller complex)
- SNTB2 (syntrophin beta 2)
- SPINK2 (serine peptidase inhibitor Kazal type 2)
- TERF2IP (TERF2 interacting protein)
- TRIB3 (tribbles pseudokinase 3)
- TRPM3 (transient receptor potential cation channel subfamily M member 3)
- ZNF821 (zinc finger protein 821)
- ZSWIM1 (zinc finger SWIM-type containing 1)

Gene set: CPC017 HT29 6H-digoxin-10.0
